# Abiraterone acetate_HS-578T

Organism: Homo sapiens
Source: Harmonizome dataset Tahoe Therapeutics Tahoe 100M Perturbation Atlas
Set type: drug perturbation
Association: gene-drug perturbation associations by differential expression of gene following drug perturbation
Measurement: gene expression by RNA-seq

Abiraterone acetate perturbation in HS-578T cell line (Tahoe Therapeutics)

Increased expression (100):
- IGFBP3 (insulin like growth factor binding protein 3)
- NDRG1 (N-myc downstream regulated 1)
- TRIO (trio Rho guanine nucleotide exchange factor)
- MT2A (metallothionein 2A)
- KCNMA1 (potassium calcium-activated channel subfamily M alpha 1)
- CAMTA1 (calmodulin binding transcription activator 1)
- RPL35A (ribosomal protein L35a)
- CADM1 (cell adhesion molecule 1)
- SPOCK1 (SPARC (osteonectin), cwcv and kazal like domains proteoglycan 1)
- FTH1 (ferritin heavy chain 1)
- UBR5 (ubiquitin protein ligase E3 component n-recognin 5)
- PLEC (plectin)
- HIPK2 (homeodomain interacting protein kinase 2)
- SERPINE1 (serpin family E member 1)
- ADAMTS6 (ADAM metallopeptidase with thrombospondin type 1 motif 6)
- HLA-C (major histocompatibility complex, class I, C)
- MMAB (metabolism of cobalamin associated B)
- MRTFA (myocardin related transcription factor A)
- GOLGA4 (golgin A4)
- TMSB10 (thymosin beta 10)
- RERE (arginine-glutamic acid dipeptide repeats)
- VEGFA (vascular endothelial growth factor A)
- LOC112694756 (uncharaterized LOC112694756)
- ANKRD11 (ankyrin repeat domain 11)
- TSC22D2 (TSC22 domain family member 2)
- SRRM2 (serine/arginine repetitive matrix 2)
- LGALS1 (galectin 1)
- RAB6A (RAB6A, member RAS oncogene family)
- CD109 (CD109 molecule)
- FMNL2 (formin like 2)
- KMT2C (lysine methyltransferase 2C)
- UBA6 (ubiquitin like modifier activating enzyme 6)
- RABGEF1 (RAB guanine nucleotide exchange factor 1)
- BNIP3L (BCL2 interacting protein 3 like)
- FGFR1 (fibroblast growth factor receptor 1)
- ZSWIM6 (zinc finger SWIM-type containing 6)
- CHD1 (chromodomain helicase DNA binding protein 1)
- NAV2 (neuron navigator 2)
- TM4SF1 (transmembrane 4 L six family member 1)
- RPL36 (ribosomal protein L36)
- TMEM165 (transmembrane protein 165)
- RPL23 (ribosomal protein L23)
- ERO1A (endoplasmic reticulum oxidoreductase 1 alpha)
- RPL37A (ribosomal protein L37a)
- RPS8 (ribosomal protein S8)
- ZMIZ1 (zinc finger MIZ-type containing 1)
- ESYT2 (extended synaptotagmin 2)
- RPL12 (ribosomal protein L12)
- CABIN1 (calcineurin binding protein 1)
- TFG (trafficking from ER to golgi regulator)
- RPS6 (ribosomal protein S6)
- SIPA1L3 (signal induced proliferation associated 1 like 3)
- SPAG9 (sperm associated antigen 9)
- CSPP1 (centrosome and spindle pole associated protein 1)
- FAM168A (family with sequence similarity 168 member A)
- ATP13A3 (ATPase 13A3)
- RPS3 (ribosomal protein S3)
- ITCH (itchy E3 ubiquitin protein ligase)
- CLINT1 (clathrin interactor 1)
- RPL34 (ribosomal protein L34)
- EIF4H (eukaryotic translation initiation factor 4H)
- RYK (receptor like tyrosine kinase)
- WAC (WW domain containing adaptor with coiled-coil)
- KDM4B (lysine demethylase 4B)
- ACTG1 (actin gamma 1)
- JARID2 (jumonji and AT-rich interaction domain containing 2)
- MRPS6 (mitochondrial ribosomal protein S6)
- KIF1B (kinesin family member 1B)
- CCNY (cyclin Y)
- PRR16 (proline rich 16)
- FTL (ferritin light chain)
- TAF15 (TATA-box binding protein associated factor 15)
- ZCCHC7 (zinc finger CCHC-type containing 7)
- MTMR3 (myotubularin related protein 3)
- PDIA5 (protein disulfide isomerase family A member 5)
- TBC1D23 (TBC1 domain family member 23)
- COL4A2 (collagen type IV alpha 2 chain)
- RPS19 (ribosomal protein S19)
- CLTC (clathrin heavy chain)
- ENO2 (enolase 2)
- RPS14 (ribosomal protein S14)
- KIRREL3 (kirre like nephrin family adhesion molecule 3)
- PDE10A (phosphodiesterase 10A)
- HIP1 (huntingtin interacting protein 1)
- SAFB2 (scaffold attachment factor B2)
- NBAS (NBAS subunit of NRZ tethering complex)
- EIF3H (eukaryotic translation initiation factor 3 subunit H)
- TENT4A (terminal nucleotidyltransferase 4A)
- PPP1R15A (protein phosphatase 1 regulatory subunit 15A)
- USP3 (ubiquitin specific peptidase 3)
- SEC22A (SEC22 homolog A, vesicle trafficking protein)
- COL5A1 (collagen type V alpha 1 chain)
- THRAP3 (thyroid hormone receptor associated protein 3)
- TMF1 (TATA element modulatory factor 1)
- REV3L (REV3 like, DNA directed polymerase zeta catalytic subunit)
- PRRC2A (proline rich coiled-coil 2A)
- RAB7A (RAB7A, member RAS oncogene family)
- CCDC88A (coiled-coil and HOOK domain protein 88A)
- SESN2 (sestrin 2)
- HERPUD1 (homocysteine inducible ER protein with ubiquitin like domain 1)

Decreased expression (100):
FN1, GAPDH, COL1A1, HSPA5, PLOD2, CXCL8, SPARC, CD44, NKAIN3, TPM4, ASPH, COL1A2, CANX, PARP14, LTBP1, TGFBI, CLIC4, STC1, ITGA2, NAMPT, SOD2, ZBTB20, POSTN, IER3, PDE4D,
STAT1, INHBA, IL6ST, YWHAZ, VIM, IL6, VCAN, SLC39A14, SAMD9, RIGI, NRP1, TPM1, LDHA, HSP90B1, OSMR, WWTR1, GLIS3, DCBLD2, ZBTB38, MX2, TRPS1, SMAD3, TFPI, SERPINE2, ITGA5,
HAS2, NFKBIZ, DPYD, MAP1B, FNDC3B, PKM, FAT1, COL3A1, ST3GAL1, VMP1, PIEZO2, NREP, LIPG, ECE1, EGR1, PLSCR1, MARCKS, PAPPA, ALCAM, EIF2AK2, KIAA1217, SEMA5A, GFPT2, EDIL3, FOXP1,
MAGI2, KLF7, TIMP3, HLA-B, TMSB4X, NT5E, AHNAK, ADAM12, CNTN5, NR3C1, SCD, IFIH1, IGFBP7, APP, PALM2AKAP2, PHLDA1, ELL2, TBC1D5, GLIPR1, CCND1, LAMC1, PABPC1, EXT1, CALM2, P4HA2
